Gene set: CPC006 HCC515 6H-cyt997-1.0
Species: Homo sapiens
Database: Enrichr library LINCS L1000 Chem Pert
Set type: genes differentially expressed after treatment with a drug or compound
Resource: https://clue.io/

Up-regulated or higher (30):
ACTB AK2 AKR1C3 ALG8 APBA1 ARIH1 ATXN10 BMP10 C1orf35 CALM1 CDC40 CEP57 CIB2 CLDN15 COPZ2 CTBP2 CYP51A1 DMWD DSG2 EPOR EXTL2 FUT9 GFPT2 HOMER2 IL22RA1
ITGA7 NIT1 NOSIP RAP1GAP SLC14A2

Down-regulated or lower (21):
- DUSP7 (dual specificity phosphatase 7)
- AURKA (aurora kinase A)
- FZD2 (frizzled class receptor 2)
- BID (BH3 interacting domain death agonist)
- BBLN (bublin coiled coil protein)
- ALDOA (aldolase, fructose-bisphosphate A)
- CD55 (CD55 molecule (Cromer blood group))
- GAR1 (GAR1 ribonucleoprotein)
- ARHGAP19 (Rho GTPase activating protein 19)
- ERBB3 (erb-b2 receptor tyrosine kinase 3)
- FKBP14 (FKBP prolyl isomerase 14)
- CLEC1B (C-type lectin domain family 1 member B)
- ATP9A (ATPase phospholipid transporting 9A)
- COX7A2 (cytochrome c oxidase subunit 7A2)
- ZNF862 (zinc finger protein 862)
- CCKAR (cholecystokinin A receptor)
- KRIT1 (KRIT1 ankyrin repeat containing)
- ATP2A3 (ATPase sarcoplasmic/endoplasmic reticulum Ca2+ transporting 3)
- NALF2 (NALCN channel auxiliary factor 2)
- CHML (CHM like Rab escort protein)
- DHX38 (DEAH-box helicase 38)
